MCF7 FEDRATINIB 100NM 24H
Homo sapiens, Enrichr library Sciplex Drug Perturbation Signatures 2025

Set type: genes differentially expressed after treatment with a drug or compound
Resource: https://jaspar.elixir.no/

Up-regulated or higher (499):
AAGAB, AARS1, ABCA5, ABCG1, ABHD11, ABHD2, ABL2, ACACB, ACBD3, ACBD6, ACSL3, ACTG1, ACVR1, ADIPOR2, AFF1, AGPAT3, AHNAK, AKAP1, ANKRD12, AP4E1, APBB2, APOD, APP, APPL2, ARF4,
ARHGAP24, ARHGAP26, ARL15, ARSD, ARSG, ASAP1, ASAP2, ASCC1, ATF7IP, ATOSA, ATP2A2, ATP2A3, ATP2B1, ATP6V0D1, ATP6V1G1, ATP9A, ATRX, ATXN1, ATXN3, AVL9, B3GAT3, B4GALT1, BAG1, BASP1, BCAS3,
BCKDHB, BCL2, BLTP2, BLZF1, BMAL2, BMPR2, BRIP1, BSG, BUB3, CA4, CADM1, CALCR, CALM3, CALR, CAMSAP2, CAPZA2, CBL, CCL5, CCNY, CDC5L, CDIPT, CDK19, CDR2, CEMIP2, CEP83,
CERT1, CFAP44, CHPF, CHST12, CLIP1, CLPTM1, CLTC, CLU, CMYA5, CNKSR3, COBL, COG4, COL12A1, COL4A5, COMMD10, COX6A1, COX6C, CPLANE1, CREBRF, CSRP1, CST3, CTBP2, CTDSPL2, CTNND2, CTPS1,
CYB561, CYP20A1, DAG1, DDB1, DDX56, DEPTOR, DHCR24, DNAH14, DNAJC3, DSCAM, DSPP, DSTN, E2F6, ECE1, EEF2, EEIG2, EIF2AK1, EIF2AK3, EIF4B, EIF4EBP2, EIF4G1, EIF4G2, ELAPOR1, ELP2, EMB,
EMSY, ENO1, EPC1, ERC1, ERC2, ERLEC1, ESYT2, ETFA, EVL, EZR, FAM133B, FASN, FMNL2, FN1, FNDC3A, FOXP1, FTH1, FUT8, GALNT15, GATA3, GLI3, GNAS, GNB1, GNB5, GNPTAB,
GOLGA8B, GOLM2, GPATCH2, GPRC5A, GRB2, GREB1, GRN, GTF3A, GULP1, H2AX, H3-3B, HACD3, HEATR6, HECTD1, HECTD4, HERC4, HIBADH, HIVEP3, HNRNPF, HNRNPL, HS6ST3, HSP90B1, HSPA9, HYCC2, IER3,
IFIT3, IKZF2, ILF2, ILRUN, IMMP2L, INPP4B, IQGAP1, IRF2BPL, IRS1, ITGB1, ITPR2, JAK1, JMJD1C, JUND, JUP, KBTBD2, KCNC3, KCNJ3, KDM1A, KDM5B, KIAA0319L, KIAA1328, KIDINS220, KIF13A, KIF16B,
KLC1, KLF6, KMT2E, KPNA6, LAPTM4A, LAPTM4B, LARP1, LDLRAD4, LITAF, LMBR1, LMNA, LOC102724023, LONRF2, LPGAT1, LRP10, LRRC1, LTAP1, MACF1, MAN2A1, MAP3K1, MAP3K13, MAP3K8, MAPK1IP1L, MAPKAPK2, MARCHF7,
MARF1, MARK3, MAST4, MBTD1, MED13L, METTL8, MGAT5, MIDEAS, MLEC, MLXIP, MRPL13, MTMR3, MTREX, MYH9, MYL12A, MYL6, MYLIP, MYO1E, MYO9A, N4BP3, NAP1L1, NBEAL1, NCOA3, NDUFB4, NEBL,
NECAB1, NEDD9, NEK8, NEO1, NFIB, NINL, NLN, NPLOC4, NR3C1, NRF1, NRIP1, NRP1, OASL, OCLN, OGA, ORAI2, OSBPL8, OSGIN2, P4HB, PABPC1, PAN3, PARP4, PAWR, PCED1B, PDE4D,
PDE8A, PER2, PHKB, PHLDA2, PICALM, PIK3R1, PITPNA, PLD3, PLXND1, PODXL, POGZ, POLE, POLG2, POLR2A, POM121C, PPM1D, PPM1G, PPP1CB, PPP1R12B, PREX1, PRKRIP1, PRMT7, PROC, PRR14L, PRRC2C,
PRSS23, PSD3, PSMD6, PTMA, PTPN1, QRICH1, RAB22A, RAB30, RABGAP1L, RABL6, RALGAPA1, RAP1A, RAP1GDS1, RAP2C, RAPGEF5, RASSF3, RASSF8, RBM14-RBM4, RBM6, RDX, RERE, RGL2, RGS6, RHOBTB3, RHPN2,
RMND5B, RNASE1, RNASEK, RNF149, RNF43, ROCK2, RPL10A, RPL12, RPL13A, RPL15, RPL18, RPL19, RPL23, RPL28, RPL30, RPL31, RPL7, RPL8, RPLP0, RPLP1, RPS14, RPS16, RPS18, RPS2, RPS21,
RPS3, RPS5, RRM2B, RRP12, RSBN1L, RSL1D1, RSL24D1, RSU1, RTN3, RUSC2, RUVBL2, SACK1B, SAR1A, SBDS, SBF2, SCAPER, SCD, SCRN1, SDCCAG8, SEMA3B, SEMA3C, SEPTIN6, SERINC3, SFMBT2, SFTPA2,
SFXN1, SGCG, SGMS1, SH3BGRL, SH3D19, SH3RF1, SHISA5, SHOC2, SLC25A13, SLC25A30, SLC26A2, SLC2A1, SLC35D4, SLC39A6, SLC7A2, SLTM, SMIM14, SMURF2, SMYD3, SNX5, SP3, SPAG9, SPATS2L, SPG7, SPOPL,
SPPL2A, SPTBN1, SPTSSB, SREBF1, SRRM1, ST3GAL1, STAU1, STC1, STC2, STRN3, SUMF2, SUMO2, SUPT6H, SYAP1, TBC1D5, TBC1D9B, TBCE, TBL1X, TCAF1, TDG, TDP1, TENT4A, TET3, TFDP2, TFF1,
TIMP3, TM7SF2, TM9SF3, TMED3, TMEM141, TMEM192, TMEM65, TMOD3, TMSB10, TNKS2, TNRC18, TOR1AIP1, TPM3, TPM4, TRAPPC9, TRIM33, TRIM37, TRIM56, TSC22D1, TSEN2, TSPAN31, TTC23, TTC39C, TUFT1, TULP4,
TUT7, TXNDC16, TXNIP, TXNRD1, UACA, UBE2D3, UBE2Z, UBE4B, UBXN7, UCK2, UFL1, UGGT2, UNC13B, USP11, USP3, USP48, UTRN, UVRAG, VCL, VEZT, VMP1, WDFY3, WDPCP, WDR26, WDR70,
WIPF1, WNK1, WWC2, WWP1, XBP1, XRCC5, YME1L1, YTHDC1, YWHAG, YWHAZ, ZC3H13, ZC3H14, ZCCHC8, ZFP36L2, ZKSCAN1, ZNF217, ZNF280D, ZNF33A, ZNF394, ZNF654, ZNF721, ZNF75D, ZNF786, ZNF791

Down-regulated or lower (498):
AAK1 ABCA12 ABCC5 ADAMTS19 ADCY1 ADCY9 ADGRL1 AFTPH AGAP1 AGR2 AK1 AK3 AKAP8L ALMS1 AMMECR1 AMZ1 ANKRD17 ANO6 AOPEP AP2A1 APPBP2 ARFGEF2 ARHGAP35 ARID2 ARID5B
ASCC2 ASH1L ATAD2 ATF6 ATG5 ATG7 ATIC ATP5F1E ATP5MC2 ATP6V1E1 ATP8A2 ATXN2 ATXN7 BAZ1A BAZ2B BCAS1 BCAS4 BCL2L2-PABPN1 BICDL1 BMP7 BRCA1 BRD4 BRK1 BTRC BZW2
CA12 CADPS2 CALM2 CAMTA1 CANX CAPN7 CAPN8 CAPZB CASK CBX3 CCAR1 CCDC12 CCDC7 CCND1 CCNF CCT2 CD2AP CD81 CD9 CDH18 CDT1 CELSR1 CELSR2 CENPK CENPP
CEP15 CFDP1 CHD1L CHD8 CHD9 CHLSN CKAP5 CLDN3 CLEC16A CMIP COA1 CORO1B CREBBP CRTC3 CRYBG1 CSNK1A1 CSNK2A2 CTSD CTTNBP2NL CUEDC1 CUL1 CUL3 CUX1 CXXC5 CYBA
CYRIB DAAM1 DAZAP2 DCBLD2 DCDC2 DDOST DDX46 DIAPH1 DIP2B DLG1 DNAJB1 DNAJC22 DNM2 DNMBP DNMT1 DOP1B DPP8 EAPP ECPAS EEF1D EFTUD2 EIF2AK2 EIF3A EIF4G3 ELF2
EMP2 EPHA4 EPHA6 ERBB4 ERCC3 ERCC6 ERGIC1 ESR1 EXOC4 FAM120B FAM13B FAM193A FANCC FANCI FBP1 FBXL17 FCHO2 FGF12 FIS1 FOXK2 FOXO1 FREM2 FRMD5 FUS FZR1
GALNT10 GAN GANAB GAPDH GATAD2A GATAD2B GDI2 GFPT1 GFRA1 GID8 GLYR1 GMEB1 GNA14 GNAQ GNGT1 GOLGA2 GOLGA4 GOLGB1 GON4L GPBP1L1 GPC6 GPR39 GRHL2 GSE1 GSN
GTF2I GTF2IRD1 H1-10 H2AC6 H2AJ HADHA HCFC1 HDAC8 HDGF HECW2 HMGA1 HMGB1 HMGN1 HNRNPUL1 HS3ST3A1 HSP90AA1 HSPA8 HSPB1 HUWE1 IFI27 IFI6 IFNAR1 IGF1R IGFBP5 INVS
IQCK ITCH ITFG1 ITM2C ITPRID2 JADE2 JARID2 KDM2A KDM2B KDM3B KIAA1217 KIF4A KMT2A KNOP1 KPNB1 KRT18 KRT19 LARGE1 LATS2 LGALS3BP LLGL2 LMNB1 LMNB2 LRP1B LSG1
LTBP3 LUC7L MACROD1 MACROD2 MACROH2A1 MAGI3 MAP3K20 MAP4K4 MAP4K5 MAPK3 MAPK6 MAPK9 MARCHF6 MAVS MBD5 MBNL1 MBNL3 MDM4 MED13 MED27 MEF2A MGP MKI67 MKLN1 MLPH
MPG MPHOSPH8 MPP2 MPRIP MRPS25 MRTFA MTA3 MUC1 MYO5C MZT2A MZT2B NAA35 NAALADL2 NADSYN1 NALF1 NAV1 NCAPG2 NCKAP5 NCOA2 NCOA4 NCOR2 NDUFS4 NFAT5 NIPBL NIPSNAP1
NMD3 NOTCH2 NRDC NRDE2 NRG3 NSD2 NSD3 NT5C2 NTN1 NUCKS1 NUDCD1 NUMA1 NUMB NUP98 OPA3 PACS1 PARD3 PARP6 PATJ PBX3 PEAK1 PGRMC2 PHF21A PHTF2 PI4KB
PIGU PIK3C2A PIK3CB PIP4K2A PIP5K1A PKD1 PKM PKN2 PKP4 PLCB1 PLCB4 PLEKHA7 PLXDC2 PMEPA1 PODNL1 POTEF PPDPF PPM1E PPM1L PPP1CA PPP1R12A PPP2R5E PPP4R2 PPP6R2 PPP6R3
PRC1 PRDM10 PRICKLE2 PRIM2 PRKCE PRKCI PRKCSH PRKD2 PRKDC PRLR PRPF3 PRPF6 PRRC2B PSMC5 PSMD14 PTEN PTGES2 PTPRG PTRH2 PTTG1IP RAB11FIP3 RAB31 RAD21 RAD51B RAD9A
RALY RANBP17 RBM28 RBM39 RBMX RBPJ RCOR1 RERG REV3L RFWD3 RGS3 RNF10 RNF111 RNF115 RNF216 ROCK1 RORA RPL23A RPL35 RPL37 RPRD2 RPS17 RPS19 RPS27A RRP1B
RSBN1 RSRC1 RTN4RL1 S100A10 S100A11 S100A14 SAMD11 SBNO2 SCAMP3 SCD5 SCMH1 SEC16A SEPTIN9 SERPINA2 SERPINA3 SET SHARPIN SIAH2 SIDT1 SIPA1L1 SIPA1L3 SLC19A2 SLC25A29 SLC35E2B SLC38A1
SLC44A2 SLC6A14 SLC6A4 SLC9A7 SMARCC1 SMC4 SNTB2 SON SPATS2 SPIDR SRGAP2 SRPK1 SSR4 ST3GAL3 ST8SIA6 STARD10 STARD13 STAT1 STX16 STYXL1 SULF2 SUPT20H SUSD6 SYCP2 SYK
SYNE2 SYNJ2 SYT1 SYTL2 SYTL4 TAF2 TANK TAOK1 TAPBP TASP1 TBC1D9 TBL1XR1 TCF25 TCF7L2 TEAD1 TENT2 TET2 THBS1 THRAP3 THRB THSD4 TIAM1 TLK1 TLN1 TLN2
TMBIM6 TMCC1 TMEM164 TMEM245 TMSB4X TNPO2 TOM1L2 TONSL TOP3A TPD52L1 TRAPPC10 TRAPPC12 TRIO TRPM4 TUBD1 UBA6 UBC UBE2G1 UBE2V2 UBP1 UBTF UBXN2A UGGT1 UNKL UPF2
USP22 USP32 VAV2 VAV3 VCP VDAC1 VTI1A WAPL WDR59 WWC1 WWOX XRCC6 ZFAND3 ZFHX3 ZFP36L1 ZMYND8 ZNF37A ZNF609 ZNF638 ZNF652 ZNRF1 ZSWIM5 ZXDC
